Set: Psap hypomorphic prosaposin deficiency mouse GSE8307 sample 2498
Species: Mus musculus
Database: Enrichr library Gene Perturbations from GEO
Study: GSE8307
Set type: genes differentially expressed after knockdown, knockout, mutation or overexpression of the named gene
Resource: http://www.ncbi.nlm.nih.gov/geo/

Up-regulated or higher (292):
1110004F10Rik, 2810037O22Rik, 9630010G10Rik, 9630041G16Rik, A2m, A430108E01RIK, Abat, Actb, Actg1, Adnp, Ago2, Agt, Ahi1, Akap11, Akap12, Amd1, Anp32a, Apod, Apoe, App, Aqp4, Arl5a, Arl6ip1, Arl6ip5, Asah1,
Atp6ap2, Atp6v1c1, AW046287, B230337E12Rik, B2m, Basp1, Bhlhb9, Bms1, C130075A20Rik, C1qa, C1qb, C1qbp, C1qc, C4b, Ca8, Calm2, Capzb, Cd68, Cd81, Cd9, Cdc42, Cdk11b, Chchd2, Clk1, Cltc,
Clu, Cnksr3, Cntn1, Copg2, Cpe, Csf1r, Cstb, Ctnnb1, Ctsd, Ctss, Ctsz, Dctn3, Ddx3x, Dek, Dhx15, Dhx30, Dnajb14, Dusp1, Dusp5, Dzank1, Eef1a1, Efhd2, Eif3c, Eif3d, Eif3e,
Eif4a2, Eif5a, Elovl5, Erdr1x, Ero1a, Exph5, Extl2, Fabp5, Fat1, Fat2, Fgf1, Fkbp2, Fos, Ftl2-ps, Fut9, Fxyd1, G3bp2, Gabrb2, Gdi2, Gfap, Gm10268, Gm11702, Gm11847, Gm13363, Gm13430,
GM19420, GM19558, Gm20081, GM20253, GM3601, Gm3892, Gm3893, Gm5805, Gm8225, Gpm6b, Gprasp2, Grn, H3f3b, Hacd3, Hars1, Hax1, Hectd1, Hexa, Hexb, Hnrnpa0, Hnrnpa3, Hnrnpab, Hpf1, Idh3g, Ifitm3,
Igip, Ik, Irs1, Itm2c, Kcna1, Kcnj10, Kcnk1, Kif5c, Lgals1, Lgmn, LOC100048552, LOC100503721, Lxn, Marchf6, Mdh2, Meg3, Mindy2, Morf4l1, Morf4l1-ps1, Pfn2, Mt1, Mt2, Myl6, Nap1l5, Nbea,
Nckap1, Ndn, Ndufa13, Ndufa2, Ndufa8, Npc2, Npm1, Nrep, Nsfl1c, Nsg1, Oat, Oaz1, Oaz1-ps, Oip5os1, Paip2, Pcdhb9, Pcna, Pdcd4, Peg3, Pgk1, Pgrmc1, Phlpp1, Pik3r4, Pja2, Pla2g7,
Plcxd2, Plekhb1, Plp1, Plpp3, Polr2b, Ppia, Ppp1r3c, Prepl, Mbp, Prom1, Prpf19, Prxl2b, Psmb6, Psmc3, Psmd14, Pten, Ptgds, Ptges3, Pura, Purb, Qdpr, Rab5a, Rab5c, Rab6a, Rapgef2,
Rbbp7, Rbfox1, Rbx1, Resp18, Rhoq, Rnaset2b, Rpl10, Rpl17-ps10, Rpl17-ps9, Rpl18a, Rpl22l1, Rpl23, Rpl26, Rpl27a, Rpl3, Rpl31-ps12, Rpl31-ps17, Rpl34, Rpl36al, Rpl37a, Rpl38, Rpl39-ps1, Rpl6, Rpl7, Rpl7a,
Rpn1, Rps11, Rps14, Rps15a, Rps21, Rps23, Rps26, Rps28, Rps3a1, Rps4x, Rps6-ps4, Rps6ka1, Rtraf, S100a1, S100a16, Saraf, Sash1, Scg2, Selenop, Serinc1, Serpine2, Sesn3, Spp1, Slc12a2, Slc25a3,
Slc25a4, Slc38a1, Slc3a2, Snap47, Snx17, Sparcl1, Spcs2, Spin1, Sqstm1, Srsf5, Sumo1, Syt4, Tcp1, Timm17a, Tmem176b, Tmsb4x, Trf, Tsg101, Tspyl4, Ttc3, Ttr, Tuba1b, Tubb2a-ps2, Tyrobp, Ubc,
Ubl3, Uqcrc2, Vcp, Vdac1, Vdac2, Vdac3, Vim, Vti1b, Vtn, Wasf1, Wdr7, Wdr82, Wtap, Zcchc12, Zfp26, Zic1, Zranb2

Down-regulated or lower (308):
Aatk, Aco2, Acot7, Actn4, Adgrb2, Adora1, Adrm1, Ahsp, Amy2a4, Dao, Ap2a1, Apbb1, Aplp1, Arf5, Arhgdia, Arl3, Arl8a, Atg9a, Atp1a3, Atp1b2, Atp2a3, Atp5f1b, Atp5pd, Atp5po, Atp6v0c,
Atp6v0d1, Atp6v1g2, BC094435, Bex1, Brsk1, C1qtnf4, Cacna1g, Cadm3, Calb1, Calr, Camk2b, Camk2n2, Camta2, Cpb1, Cbln3, Ccni, Cd47, Cd74, Cdk16, Cel, Cela1, Cela2a, Cela3b, Cend1, Cerk,
Cfl1, Cic, Ckmt1, Cldn11, Clec2l, Clip3, Clps, Clstn1, Clstn3, Coro2b, Cox4i1, Cox6a1, Coxfa4, Cpa1, Cplx1, Csdc2, Ctbp1, Ctrb1, Ctrc, Ctrl, Dbp, Dctn1, Dctn2, Dipk1b, Dner,
Dnm1, Dynlrb1, Edf1, Eef1a2, Eef2, Eif1b, Eif3f, Eif4g1, Elmod1, Eno2, Epn1, Fa2h, Faim2, Fbxl16, Fis1, Flywch1, Fth1, Gad1, Gde1, Cycs, Gm12508, Gnai2, Gng13, Gpm6a, Gpr162,
Gpr37l1, Gpx1, Grb2, Grin1, Grina, Grk2, Grm4, H2-Aa, H2ac23, H3f5, Hapln4, Hba-a2, Hbb-b1, Hcfc1r1, Hk1, Hnrnpl, Homer3, Hpcal1, Icmt, Igha, Igkv6-23, Igkv8-30, Igsf8, Inpp5a, Iscu,
Itgb1bp1, Itm2b, Itpka, Itpr1, Jph4, Jund, Jup, Kcnab2, Kcnc3, Kcng4, Klc2, Ldhb, Lingo3, LOC100503055, Lrrc4b, Map1a, Map1lc3a, Map1lc3b, Map7d1, Mapre3, Mdh1, Metrn, Mien1, Mink1, Mlf2,
Mog, Mrfap1, Mt3, Mag, Psap, Naca, Ncdn, Ndufa1, Ndufa12, Ndufa3, Ndufa7, Ndufs2, Ndufs6, Nell2, Neurod1, Nlgn2, Npdc1, Cnp, Nptn, Nptx1, Olfm1, Pacsin1, Pagr1a, Palm, Pcbp4,
Pcdhga10, Pcp2, Pcp4, Pcsk1n, Pdk2, Pdxp, Pea15a, Penk, Pfn1, Phyhip, Pink1, Pip5k1c, Pitpnm1, Pkm, Plekhd1, Pltp, Pnlip, Pnma8b, Podxl2, Polr2l, Ppp1r17, Ppp1r1b, Ppp1r37, Prkar1b, Prkcg,
Prmt8, Prrc2a, Prrt1, Prss2, Prss3b, Psmb7, Psmc4, Psmc5, Ptma, Ptms, R3hdm4, Rab3a, Rab4a, Rad21, Reep2, Retreg2, Rgs8, Rhob, Rnasek, Rnd2, Rnf19b, Rnf208, Rnu7, Rph3a, Rpl11,
Rpl14-ps1, Rpl19, Rpl28, Rpl36, Rpl4, Rplp0, Rplp2, Rps10, Rps20, Rps24, Rps27rt, Rps5, Rtl8a, S100a8, Sbk1, Scaf1, Scamp5, Scg5, Scn1b, Scrt1, Selenom, Selenow, Sema4g, Sema7a, Septin4,
Septin5, Sez6l2, Sgta, Sh3gl2, Sh3glb2, Shf, Slc17a7, Slc1a6, Slc24a3, Slc25a23, Slc7a5, Smap2, Smarcc2, Sncb, Snrk, Sparc, Spock2, Sptbn2, Sptbn4, Stard10, Stmn3, Stxbp1, Sumo2, Syn1, Syp,
Thy1, Tkt, Tlcd3b, Tle5, Tma7, Tmbim6, Tmcc2, Tmem132a, Tmem147, Tmem151a, Tmem50b, Tmem59l, Tomm6, Tprg1l, Trim32, Trnp1, Trpc3, Try5, Tspan7, Ttc9b, Tubb4a, Ube2e1, Ubl7, Uqcrb, Uqcrc1,
Vamp2, Wbp2, Ywhae, Ywhah, Zbtb18, Zfp385a, Zg16, Zmiz2
